Organism: Homo sapiens
Source: Enrichr library SysMyo Muscle Gene Sets
Set type: genes differentially expressed in disease samples or models against controls
Resource: http://sys-myo.rhcloud.com/

Up-regulated or higher (172):
SLC7A7, POSTN, XPOT, TSPO, CRABP2, ERO1B, GDF15, CCNDBP1, AMOTL2, MYL10, IFITM3, SNAPIN, TSPYL4, GLOD4, SLC7A5, BCAT1, ASNS, ABCB1A, ANGPT1, LARS1, AU020206, PRAF2, SYT1, GREM1, MDFIC,
CTSL, FBLN2, DNASE1L2, WEE1, EPRS1, ENPP2, TNNT1, HEMT1, ZNF260, ROCK2, CEBPB, SNHG1, RNASE4, GLRB, ALDH18A1, TMC6, WARS1, SFRP2, IFNA2, MCPT8, RCN1, HSPA9, PDE1C, NARS1, H2-BL,
IGFBP4, ARHGAP5, GAD1, MTHFD2, DDIT3, KPNA4, ATF5, TMEM43, NT5E, ARHGEF2, CRIP1, PDCD2, PTRH2, INHBB, NUPR1, PSPH, PROS1, HSD11B1, ISG15, MMP11, MTM1, IFIT1, 2610020H08RIK, SERPINB9, PCK2,
FBN1, CYB5R1, MB, RASSF1, TAB2, CASQ1, ITIH2, TMEFF1, CD80, ANXA8, IGFBP7, EIF4EBP1, TRIB3, MEF2A, GABARAPL1, GHR, SLC66A3, GARS1, ENPP1, MFAP5, APOBEC1, NR1D1, GTPBP2, CHCHD10, GADD45A,
APOE, COL6A2, ATF4, GRINA, TAGLN3, ARL14EP, EPHX1, MARS1, PRDX5, SH3BP5, TNNT2, COL5A2, AARS1, CPT1A, SPP1, COL6A3, TXNIP, NFU1, UTP4, SARS1, UGCG, GZMM, NFE2L1, GFRA1, ADSS1,
HGD, PITX1, SCARB2, H1-2, TCAP, COL6A1, IL6ST, HIPK3, GPX3, NR1D2, MS4A6B, LMO4, SNAI2, BC053393, 3110043O21RIK, CP, BCAP29, GPCPD1, GJA1, ACYP1, H2BC4, CASP4, THBS2, SRY, EXOC4,
GLCE, CARS1, SRGN, CTSB, TARS1, ATP1A2, IL18, MAP3K11, STBD1, CASP12, MBD4, COL3A1, GHITM, VEGFA, CD53, SIRPA, ANKRD1, CBX4, SLC3A2, IARS1, TNPO2, MS4A4C

Gene set: MGS241 C2c12 myotube d4 diff v d3 diff GSE4330
Study: GSE4330
